Organism: Homo sapiens
Source: Enrichr library L1000 Kinase and GPCR Perturbations
Set type: genes differentially expressed after knockdown, knockout, mutation or overexpression of the named gene
Resource: https://clue.io/

Up-regulated or higher (300):
AAMP ABCB4 ABCG1 ABI3BP ABLIM1 ACADM ACOX3 ACSM1 ACTR10 ADCK2 AFG2B AHCYL1 AKAP13 ALG3 ALLC ANKRD7 AP1AR APBB2 ARHGEF3 ARHGEF38 ARK2N ARRB1 ATF6 ATF7IP2 AVIL
AVPR1A B2M BCCIP BEST1 BMP3 BNIP2 BPNT2 BRINP2 C19orf73 C1orf54 C8G CACNA1F CAND1 CASP3 CATSPERZ CBX4 CCDC186 CCDC28A CCIN CCL20 CCL22 CCRL2 CD101 CD22 CD244
CDK5R1 CDON CEBPZ CHKA CHMP1B CHRNA2 CLCA4 CLDN14 CNDP2 COX7C CPT2 CRADD CXCR2 CYB5B CYSLTR2 DDX51 DISC1 DOK2 DUX1 DYRK1B ECT2 EIF2B2 EIF4G1 EPN3 ESPN
ETNK2 ETV7 FAM168B FARS2 FARSA FBXL4 FBXW10B FBXW11 FCGR3B FKBP6 FLI1 FN3KRP FNDC8 FOXC2 FRAT2 FRMD1 FRMD4B FSTL4 FYN GABRQ GAST GEMIN2 GIMAP4 GM2A GPR137
GSTCD H1-6 H4C8 HBS1L HCLS1 HECTD4 HERC1 HIF3A HMGN4 HSD17B8 HSPA9 IL5RA INHBC INPP1 INPP5K ISG20 JUN KCTD20 KEAP1 KLF17P1 KRTAP2-4 KSR1 LAG3 LAMP2 LAPTM5
LCMT2 LIN37 LMTK2 LOC100128640 LOC100131510 LOC100507284 LTBR LYZL6 MAL MALT1 MAP3K11 MAP4K1 MAPK13 MBD1 MBL1P MBP MCPH1 MED13L METTL1 METTL8 MIEF1 MISP MKKS MRPS30 MRS2
MYG1 MYO7B NAIP NAPG NAXD NBR1 NBR2 NDUFV2 NEU3 NHERF4 NIPAL2 NKX3-1 NOL7 NOX3 NPAP1 NPBWR2 NPVF NTSR2 NXF2 ODAD2 OR10H3 OR2C1 PAX7 PDCD6 PDE3A
PDE6G PEX16 PIP5K1A PIWIL2 PLA2G6 PLAAT2 PLCB2 PMFBP1 POLD3 POU2F3 PPAN PPIA PPIAL4A PPP1R13L PRKCH PRM2 PRPF38B PSD4 RAB6A RAD17 RBMX2 RET RFC1 RHEB RIPPLY3
RMI1 RNASEL RNF126P1 RNF5 RNPEPL1 ROBO4 RPGRIP1 RPS12 RPS27 RPS3A RRAGD RUNX1 RXRB S1PR1 S1PR2 SAP30L SEMA6C SERPINB10 SESN1 SGK2 SIPA1 SIRT3 SIRT6 SIRT7 SLC14A2
SLC16A10 SLC22A17 SLC2A10 SLC2A4 SLC6A11 SLC6A2 SMAD4 SMARCD1 SMCP SMG5 SMOX SNAPC5 SNRNP35 SOS2 SOX15 SP100 SPTBN5 SRD5A1 ST7L STAM2 STEEP1 STK38 SULT1B1 TAF6 TAS2R13
TBC1D2B TBX19 TFE3 TGFBR1 THRAP3 TK2 TLR6 TMA16 TMEM39B TMPRSS4 TNFRSF1A TNXB TP53TG5 TPSD1 TRMT11 TRPV4 TTBK2 TTLL5 TUBAL3 TULP2 TULP4 TXNDC9 UBA52 UBC UBXN1
UFSP2 UNC50 USP7 VPS26C VPS53 WASL XIAP ZBTB22 ZBTB44 ZBTB7B ZFHX2 ZKSCAN1 ZNF132 ZNF154 ZNF200 ZNF236 ZNF277 ZNF287 ZNF35 ZNF467 ZNF671 ZNF747 ZNF835 ZNRD2 ZSWIM1

Down-regulated or lower (300):
ABCD2, TNFRSF11B, ALPI, BLOC1S1, OXT, ATXN3L, TRO, TGIF2, RAB3B, CLSTN1, KNL1, PRPH2, FOCAD, DMC1, CABP5, AADAC, LINC01711, HRH4, WDR59, NTF3, ITSN1, INSIG2, ZNF492, ZNF358, RAB11FIP3,
RRAD, CNGB3, LILRA1, STX4, IL26, PLOD3, SCGB1D1, NR1H2, CHD9, LRFN4, ZNF749, NCLN, NABP1, DDHD2, LPCAT4, EPHA5, CHRM2, ZMYM3, LRRC14, SGCA, KIF23, SRSF4, CEMIP2, CDY1, LOC100506935,
ITPKC, ATP2B3, DNAJC6, TNFRSF8, STAMBPL1, ARSJ, TLE6, RXFP3, LILRB1, PHF24, CYP2C8, ZNF234, TSPAN2, OR2B2, SENP7, FABP2, GRTP1, KIR3DL1, REEP2, UNC93A, AGTPBP1, BTBD7, ZNF613, CKAP5, UBE2A,
IFNA6, PMM2, SACM1L, ZNF780B, DDX49, CPSF1, RUNX2, REG3A, RFXANK, EDA2R, VPS50, MAGEC3, CHRNB3, PRO2012, DNAJB12, CACNA1S, FRAS1, ADAM12, KLHL21, ZNF391, TUBGCP3, KIR2DL2, LENEP, DUSP13B, ADCY6,
MUC7, ANKRD55, TP53BP1, GNL3LP1, OXCT2, PMS2P4, WDHD1, NRG2, CEP97, GLP2R, ABCD4, SOX5, PHF14, ZIC4, TGFB1, PANK4, POU4F2, OR2J2, HCRTR2, ARMC9, KCND3, CHRNE, KCNJ12, CRX, PRKN,
SNAI1, CYP3A43, DCAF15, CRYZ, HERC3, CD24, ZNF518A, TAS2R7, NUDCD3, NSUN7, THEM6, SCN10A, WRAP53, FCN2, NUDT7, SSTR5, PHC1, NPR2, GDNF, PCOLCE2, JAK3, CCDC33, PNLIPRP2, NAA16, GIGYF2,
MROH9, SCTR, SP140, POP1, STXBP6, OR10C1, MGAT5, MBOAT7, EFNA5, SCN7A, KRTAP5-9, KRT3, ZNF440, TMED7, NEU2, EXOSC1, GP6, PZP, ZNF551, SLC17A6, SMAD9, GRM7, KCNJ14, FXN, CDC25C,
SPO11, USP34, SCGB2A1, BCKDK, MRPL17, CYP2E1, TCF25, CCNB1, BORCS8, MTMR7, AGRN, PDE6H, MAP7, PURG, MSX2, SPACA1, CASP6, SEC24C, CTAGE1, MATN3, VEZT, LOC1720, LOC100294145, PBOV1, CCDC144A,
HS3ST3B1, PPIEL, PRDM2, GRIP1, SMR3A, PCBP2, SLC35F5, VRK1, HUNK, USP49, SSTR1, TUBA1A, SETD4, NIN, FAHD2A, PDS5B, SGCD, CCHCR1, SH3BP2, IL5, MSH4, TMEM238L, JPT2, OLFML2A, ATP6AP2,
HDGFL3, ASMT, MYO1A, SALL1, SLC7A10, SMG6, PPFIBP2, HNRNPA2B1, ATP6V0A1, RECQL5, PPP4R4, EHBP1L1, CRYBA1, SMAP1, CAPN5, ZDHHC17, AMPD3, CYLC1, PCDHB17P, HNRNPM, PIN1P1, IPO5, ENTPD2, RARS2, COL18A1,
OPRL1, CDH8, MITF, TSBP1, SPTA1, CSNK1G1, MAGEB4, LPAL2, SMARCA4, ATOSB, CTNND2, ANKS1B, CER1, PTPN21, PDLIM7, TAAR5, ZBTB18, LINC01963, HCFC1R1, GARNL3, STUB1, MAP7D3, ZNF174, GLRA1, MST1,
RBFOX1, PSMD2, ADAM19, TMEM212, CGRRF1, RPL35A, IRS2, ST8SIA2, NOL6, FAM186A, FKBP9, NUFIP1, LMAN2L, FAT1, SHANK2, CYP2U1, TYW1, ENY2, NCAPH, VPS13A, URGCP, PIP5K1B, VCL, ONECUT1, LRRC47

Gene set: PRKCB knockdown 96h HA1E
